Gene set: NVP-BHG712_AN3 CA
Species: Homo sapiens
Database: Harmonizome dataset Tahoe Therapeutics Tahoe 100M Perturbation Atlas
Description: NVP-BHG712 perturbation in AN3 CA cell line (Tahoe Therapeutics)
Set type: drug perturbation
Association: gene-drug perturbation associations by differential expression of gene following drug perturbation
Measurement: gene expression by RNA-seq

Increased expression (100):
VIM, HSP90AB1, EEF2, GAPDH, LOC112694756, RPS6, RPS8, RACK1, RPL34, RPS4X, RPLP1, PABPC1, RPS12, ENO1, HNRNPA1, HMGA1, EEF1A1, FGFR1, RPL3, TSHZ2, LDHA, BNIP3, GSE1, RPS2, MT2A,
RPL23, RPL37A, NPM1, HNRNPA2B1, ITGB1, RPS3, RPS17, ACTG1, TUBB, RPS13, IPO7, RPL12, RPL7, RPLP0, RPL37, SFTPA2, TMSB4X, RPS23, RPL13A, MGP, MATR3, PRRC2C, HDLBP, RPL30, VEGFA,
TRIO, RPL17-C18orf32, EIF1, HSPA8, EEF1G, CALR, RPL7A, TPM4, ZMIZ1, RPL35A, AFF4, TPT1, CSNK1A1, RPL11, SET, RPS25, CSDE1, YWHAE, RPL19, RPS14, PKM, RPS19, RPL26, VCL, RPLP2,
SRRM2, EXT1, SERBP1, FTH1, RPS24, SHROOM3, DDIT4, RPS20, CLIP2, EIF4H, ZFP36L1, POTEF, HSPD1, HNRNPR, HSPA9, PRRC2A, YBX1, RPL4, RPS11, B2M, NACA, FTL, SCD, RPL8, SMARCA4

Decreased expression (100):
PRKG1, IMMP2L, CADM2, PDE4D, MEOX2, TPK1, ZEB1, B3GALT1, NFIA, LINGO2, COL1A2, EXOC4, PDGFC, RNF130, TET1, REV3L, TET2, IGF2R, NFIB, HMGA2, DMXL1, MEIS2, LCORL, AP3B1, MARCHF6,
SBF2, ZCCHC7, CENPE, RFC3, TTC28, PARP8, RFX7, LUC7L3, WSB1, ARID4B, USP9X, NAMPT, SSBP2, ATP8A1, RHOBTB3, BRWD1, MIS18BP1, SLC25A36, ARID2, FGFR2, ANKIB1, JAM3, SBNO1, GNG2, RBM26,
FBXL7, CD46, TPST1, GPC6, FNBP1, BTAF1, NNT, NEMF, FNIP1, TCERG1, BRAF, PRPF39, HBP1, PIAS2, CERT1, ABL1, SCMH1, PRELID2, SUPT3H, RAD51B, GBE1, POU2F1, RBPJ, PSME4, BBX,
KANTR, RSRC1, TOP2B, NFATC3, CHD9, MAP4K5, GALNT11, MEST, ZMYM2, AHI1, PIK3C2A, DENND1A, CDC42BPA, FAF1, RAB6A, ZNF680, DYM, SMC4, FAM13A, ANKRD26, ATM, COL4A5, ZNF638, DIAPH3, ZNF236
